Organism: Homo sapiens
Source: Harmonizome dataset Tahoe Therapeutics Tahoe 100M Perturbation Atlas
Set type: drug perturbation
Association: gene-drug perturbation associations by differential expression of gene following drug perturbation
Measurement: gene expression by RNA-seq

Increased expression (100):
- KDM6A (lysine demethylase 6A)
- IL6 (interleukin 6)
- KYNU (kynureninase)
- NAMPT (nicotinamide phosphoribosyltransferase)
- WTAP (WT1 associated protein)
- KMT2E (lysine methyltransferase 2E (inactive))
- PDE4D (phosphodiesterase 4D)
- RSAD2 (radical S-adenosyl methionine domain containing 2)
- ZC3HAV1 (zinc finger CCCH-type containing, antiviral 1)
- DNAJC5 (DnaJ heat shock protein family (Hsp40) member C5)
- TRA2A (transformer 2 alpha homolog)
- KMT2C (lysine methyltransferase 2C)
- ITGA5 (integrin subunit alpha 5)
- POLR2A (RNA polymerase II subunit A)
- UBC (ubiquitin C)
- FNDC3A (fibronectin type III domain containing 3A)
- B4GALT5 (beta-1,4-galactosyltransferase 5)
- TNFAIP3 (TNF alpha induced protein 3)
- HIF1A (hypoxia inducible factor 1 subunit alpha)
- RBPJ (recombination signal binding protein for immunoglobulin kappa J region)
- SKIC3 (SKI3 subunit of superkiller complex)
- ANKHD1 (ankyrin repeat and KH domain containing 1)
- COPA (coat protein complex I subunit alpha)
- PTMA (prothymosin alpha)
- SOD2 (superoxide dismutase 2)
- RHEB (Ras homolog, mTORC1 binding)
- UGCG (UDP-glucose ceramide glucosyltransferase)
- RHOBTB3 (Rho related BTB domain containing 3)
- PRELID2 (PRELI domain containing 2)
- HIVEP2 (HIVEP zinc finger 2)
- ZFR (zinc finger RNA binding protein)
- MATR3 (matrin 3)
- RAB10 (RAB10, member RAS oncogene family)
- CXCL3 (C-X-C motif chemokine ligand 3)
- TSC22D2 (TSC22 domain family member 2)
- NAP1L1 (nucleosome assembly protein 1 like 1)
- UBA6 (ubiquitin like modifier activating enzyme 6)
- SLC38A1 (solute carrier family 38 member 1)
- H3-3B (H3.3 histone B)
- AGO3 (argonaute RISC catalytic component 3)
- TM9SF2 (transmembrane 9 superfamily member 2)
- GOLGA4 (golgin A4)
- KDM3B (lysine demethylase 3B)
- USP9X (ubiquitin specific peptidase 9 X-linked)
- HSPA5 (heat shock protein family A (Hsp70) member 5)
- PPIL4 (peptidylprolyl isomerase like 4)
- PUM2 (pumilio RNA binding family member 2)
- ABLIM1 (actin binding LIM protein 1)
- OXSR1 (oxidative stress responsive kinase 1)
- RND3 (Rho family GTPase 3)
- RYBP (RING1 and YY1 binding protein)
- FAM13A (family with sequence similarity 13 member A)
- SEC24A (SEC24 homolog A, COPII component)
- BTAF1 (B-TFIID TATA-box binding protein associated factor 1)
- KHDRBS1 (KH RNA binding domain containing, signal transduction associated 1)
- SUCO (SUN domain containing ossification factor)
- TRPM7 (transient receptor potential cation channel subfamily M member 7)
- NDFIP1 (Nedd4 family interacting protein 1)
- SEM1 (SEM1 26S proteasome subunit)
- BIRC3 (baculoviral IAP repeat containing 3)
- RLIM (ring finger protein, LIM domain interacting)
- MXD1 (MAX dimerization protein 1)
- UBR5 (ubiquitin protein ligase E3 component n-recognin 5)
- PNPLA8 (patatin like domain 8, phospholipase A2)
- CD55 (CD55 molecule (Cromer blood group))
- GPBP1 (GC-rich promoter binding protein 1)
- ANXA5 (annexin A5)
- CTNNA1 (catenin alpha 1)
- PRKCSH (PRKCSH beta subunit of glucosidase II)
- OSBPL8 (oxysterol binding protein like 8)
- MYO1E (myosin IE)
- RBM6 (RNA binding motif protein 6)
- TNIP1 (TNFAIP3 interacting protein 1)
- STC2 (stanniocalcin 2)
- RAD23B (RAD23 nucleotide excision repair protein B)
- EPAS1 (endothelial PAS domain protein 1)
- FNDC3B (fibronectin type III domain containing 3B)
- CNOT1 (CCR4-NOT transcription complex subunit 1)
- NEDD4L (NEDD4 like E3 ubiquitin protein ligase)
- SEPTIN7 (septin 7)
- NFKBIA (NFKB inhibitor alpha)
- ADAM17 (ADAM metallopeptidase domain 17)
- QKI (QKI, KH domain containing RNA binding)
- GFPT1 (glutamine--fructose-6-phosphate transaminase 1)
- PRRC1 (proline rich coiled-coil 1)
- ZCCHC7 (zinc finger CCHC-type containing 7)
- KDM3A (lysine demethylase 3A)
- PPP6R1 (protein phosphatase 6 regulatory subunit 1)
- PPP1R15A (protein phosphatase 1 regulatory subunit 15A)
- TMSB4X (thymosin beta 4 X-linked)
- RNF145 (ring finger protein 145)
- UBE2B (ubiquitin conjugating enzyme E2 B)
- RPN2 (ribophorin II)
- PCBP2 (poly(rC) binding protein 2)
- GPBP1L1 (GC-rich promoter binding protein 1 like 1)
- HERC4 (HECT and RLD domain containing E3 ubiquitin protein ligase 4)
- SLC25A37 (solute carrier family 25 member 37)
- CACUL1 (CDK2 associated cullin domain 1)
- IRF1 (interferon regulatory factor 1)
- CYLD (CYLD lysine 63 deubiquitinase)

Decreased expression (100):
COL6A3 COL1A1 IGFBP3 FN1 COL1A2 SPARC TIMP3 LOX LOXL2 HLA-B TFPI MT2A PRSS23 GLIS3 SEMA5A TGFBI CALD1 ANKRD11 NRXN3 CALU HLA-C CDK6 PSD3 COL6A1 TPM1
COL3A1 ITGA3 PLCB4 TTC3 COL6A2 MT1X COL5A1 RRBP1 BRIP1 HIPK2 COL5A2 IMMP2L SLC38A2 IGFBP7 KDELR2 TMSB10 STC1 EGFR ERRFI1 DKK3 TPM4 PLOD2 AHNAK ACTG1 TNNC1
F3 SMYD3 SCARB2 LAMA4 CTNND1 CHD9 SAMD4A P4HA2 CDH13 SEC24D NRP1 MMP14 VCL HIP1 DDX5 AKAP12 MAP4 TMEM165 EGR1 SMAD3 ARHGAP24 FRMD4A ITGB1 COL4A1 PTPN12
CAVIN1 EXT1 PXDN PTPRG ERBIN VEGFC NUCKS1 MYH9 PDLIM5 BBS9 LAMB1 RAB1A HMGA2 EXOC6B DST CTSB CDC42BPA ANKIB1 RSF1 MEF2A SDK1 BCAR3 AHR SETD5 EIF5B

Set: Imiquimod (maleate)_SW 1088
Imiquimod (maleate) perturbation in SW 1088 cell line (Tahoe Therapeutics)
